Organism: Mus musculus
Source: Enrichr library RNAseq Automatic GEO Signatures Mouse
Set type: genes differentially expressed between conditions of a GEO RNA-seq study

Up-regulated or higher (250):
1700037C18Rik, AC149090.1, Acrbp, Acsf2, Acvr2b, Adamts7, Adar, Agbl3, Agrn, Akr1cl, Aldh1b1, Anxa6, Anxa9, Apobec3, Arfrp1, Arrdc1, B2m, Bcas1, Bcl7b, Blk, Btg2, Cacfd1, Cadm3, Camkk2, Cblb,
Cbx7, Ccdc163, Ccdc166, Cd163, Cd19, Cd4, Cebpa, Chd3, Chst3, Clmn, Cog8, Coq8a, Cstf1, Ctdsp2, Cul9, Cyria, Cytip, Dguok, Dnah2, Dpp4, Dyrk1b, Ehmt2, Eif3f, Ercc4, Erdr1x,
Evl, F2rl1, Fam187b, Fam53b, Fam89a, Fam89b, Fbln2, Fbxl19, Fbxl6, Fbxo32, Fcmr, Fcna, Fgd2, Foxo1, Foxp4, Fuz, Fyco1, Gbp6, Gm15801, Gm16867, Gm20517, Gm26566, Gm44126, Gm7285, Gm7367,
Gm8250, Gm8783, Gnb1l, Gpatch2l, Gpr18, Gpr35, Grap, Grk3, Gstp1, H2-D1, H2-K1, H2-Q6, H2-Q7, H2-T22, H2-T23, Haao, Hdhd5, Helz2, Hps5, Hscb, Hsd3b7, Hsh2d, Ier5, Iffo1, Ifi35,
Ifitm2, Igtp, Inpp5k, Inppl1, Ip6k3, Irf2, Irf9, Isg15, Itgal, Itsn1, Kansl3, Kcnd1, Kif9, Kndc1, Lin37, Lrmda, Ly6e, Lysmd1, Macrod1, Mafb, Maml3, Mansc1, Map3k1, Matcap1, Mdp1,
Mfsd2b, Mib2, Mindy4, Mmaa, Mrm1, Mrps34, Msi2, Mta3, Mthfr, Mtus2, NAT6, Neurl1b, Niban3, Nlrc5, Nlrp9b, Noxo1, Npc2, Nrbp2, Nrg1, Nrip1, Nuak2, Nupr1, Oas1a, Oas1g, Oas3,
Ocel1, Olfml3, Osm, Otud5, Pacs2, Pbx3, Pgam2, Plekhg2, Plekhh3, Pltp, Polr1h, Ppdpf, Ppfia4, Ppp6r2, Prdm16, Pkd1, Psmg4, Ptpdc1, Ptprs, Rai1, Rassf2, Rbck1, Relt, Ripor2, Rnase4,
Rnf113a2, Rnf114, Rnf122, Rnf215, Rnf25, Rnf31, Rps13-ps1, Rtp4, S1pr1, Sdr42e1, Selenow, Setmar, Sgsh, Sh2d4a, Shisa5, Six5, Slc9a9, Smim40-ps, Smoc1, Spib, Spr-ps1, Sptbn5, St3gal4, Stat3, Sufu,
Tap1, Tcf7, Tcf7l1, Tdrd7, Tgfbi, Thada, Thap3, Themis2, Tlr9, Tmem106a, Tmem176a, Tmem176b, Tmem191, Tmem219, Tmem221, Tmem229b, Tmem39a, Tmem51, Traf3ip2, Trex1, Trf, Trim62, Tspan13, Tspan9, Ttc28,
Ttc38, Tubb2a, Uba7, Usp12, Usp18, Usp29, Vamp2, Ypel3, Zbtb40, Zbtb45, Zc3h10, Zc3h12d, Zfp213, Zfp219, Zfp251, Zfp358, Zfp362, Zfp579, Zfp61, Zfp623, Zfp629, Zfp653, Zkscan4, Znfx1, Zscan20

Down-regulated or lower (250):
6330409D20Rik, A330044P14RIK, Abce1, Abhd13, Abraxas2, AC125149.3, AC132444.6, Acot9, Actr2, Adgrg5, Aff1, Ahi1, Amd1, Angpt2, Anxa1, Aoah, Ap3m1, Apoo, Arl5b, Arpp19, Atg3, Atg4a, Atg5, Atp6ap2, Atp9a,
AU019823, Azin1, Bivm, Bzw1, Cab39l, Cacul1, Calm2, Capza1, Ccdc126, Ccnt1, Cct8, Cd164, Cd24a, Cdc42, Cdc50a, Cdv3, Cep70, Cert1, Cetn4, Cfap36, Chi3l1, Ciapin1, Clec9a, Cnbd2, Cnih1,
Cops5, Coq10b, Cpeb4, Crebrf, Cript, Csde1, Ctse, Dapk2, Dcun1d5, Derl3, Dlg1, Dnajb11, Dnajc2, Dnajc21, Dnttip2, Edem3, Eid1, Eif1ax, Eif2s3x, Eif3j1, Eif5b, Eloc, Esyt2, Etf1, Farsb,
Fbxo11, Fbxo45, Fbxo8, Fer, Fnip1, Fnta, Ggps1, Gm10643, Gm6565, Gm6793, Gmds, Gnai3, Gnl3, Gspt1, H2bc4, Hectd1, Hsp90b1, Hspa4, Hspd1, Igkv16-104, Immp1l, Ipcef1, Ireb2, Ivns1abp, Jmjd1c,
Jrkl, Kbtbd3, Kcnj2, Kpna1, Lgi1, Lgr4, Lrrc59, Ly96, Lyset, Man1a2, Manea, Marchf6, Mcts1, Mdm2, Hgf, Mid1, Mkks, Mllt3, Mmgt1, Moap1, Morf4l2, Mospd2, mt-Atp6, mt-Co1, mt-Co2,
mt-Co3, mt-Cytb, mt-Nd1, mt-Nd3, Mtdh, Mtm1, Mtx2, Myo5a, Naa15, Nampt, Ncbp2, Nck1, Nipa2, Nmd3, Npepps, Nsmce2, Nufip1, Nup153, Nus1, Oga, Optn, Id3, Otud6b, Pals2, Pbdc1,
Pde4b, Pde8a, Pfkfb1, Pias2, Pla2g4a, Plpp6, Ppil3, Ppp1r42, Ppp2r2a, Ppp2r3c, Ppp3r1, Psma3, Psmd12, Psmd14, Ptges3, Ptgs1, Purb, Rab1a, Rab2a, Rab6a, Rad23b, Ranbp2, Rasa1, Rasa2, Rbm25,
Rer1, Rheb, Rlim, Rmi1, Rnf139, Rnf141, Rnf19a, Rpgr, Sacs, Samd8, Sanbr, Septin7, Serpinb6a, Sgms2, Slc15a2, Slc20a1, Slc23a1, Slc25a24, Slc30a1, Slc72a1, Smim13, Snapc5, Snx13, Snx4, Sp140l2,
Spcs3, Steep1, Stim2, Strn, Styx, Sugt1, Syncrip, Taf2, Tasl2, Tbl1xr1, Tent2, Tfrc, Timm8a1, Tm9sf2, Tmem161b, Tmem170b, Tmem183a, Tmem87b, Tpp2, Trim37, Trp53inp1, Tsn, Txndc9, Txnl1, Tyw5,
Uba3, Uba6, Ube2n, Usp14, Utp18, Vps26a, Vps35, Wfdc21, Ywhae, Zbed6, Zfp101, Zfp322a, Zfp407, Zfp429, Zfp456, Zfp472, Zfp655, Zfp715, Zfp938, Zfp960, Zkscan2, Zkscan3, Zmym5, Zmym6, Zrsr2-ps1

Gene set: Facilitates Quantitative Microrna-148A Inhibited GSE142511 1
Study: GSE142511
